BRD-K24496482_SB590885_HS578T_24_h_1.11_um
Homo sapiens, Harmonizome dataset LINCS L1000 CMAP Signatures of Differentially Expressed Genes for Small Molecules

Set type: small molecule perturbation
Association: gene-small molecule associations by differential expression of gene following small molecule perturbation
Measurement: gene expression by L1000 assay

Increased expression (57):
- 1060P11.3
- AREG (amphiregulin)
- C5AR1 (complement C5a receptor 1)
- CCL20 (C-C motif chemokine ligand 20)
- CCND1 (cyclin D1)
- CDCP1 (CUB domain containing protein 1)
- CDKN1A (cyclin dependent kinase inhibitor 1A)
- COL6A1 (collagen type VI alpha 1 chain)
- COL6A3 (collagen type VI alpha 3 chain)
- DCBLD2 (discoidin, CUB and LCCL domain containing 2)
- DDX21 (DExD-box helicase 21)
- DKK1 (dickkopf Wnt signaling pathway inhibitor 1)
- DTL (denticleless E3 ubiquitin protein ligase adapter)
- DUSP6 (dual specificity phosphatase 6)
- ENC1 (ectodermal-neural cortex 1)
- ETV1 (ETS variant transcription factor 1)
- FERMT1 (FERM domain containing kindlin 1)
- FOSL1 (FOS like 1, AP-1 transcription factor subunit)
- G0S2 (G0/G1 switch 2)
- GPER1 (G protein-coupled estrogen receptor 1)
- HBEGF (heparin binding EGF like growth factor)
- HMGA1 (high mobility group AT-hook 1)
- HMGA2 (high mobility group AT-hook 2)
- ID1 (inhibitor of DNA binding 1)
- IGF2BP3 (insulin like growth factor 2 mRNA binding protein 3)
- ITGA6 (integrin subunit alpha 6)
- KCNK1 (potassium two pore domain channel subfamily K member 1)
- KCTD12 (potassium channel tetramerization domain containing 12)
- LAMC2 (laminin subunit gamma 2)
- MACROH2A1 (macroH2A.1 histone)
- MS4A4A (membrane spanning 4-domains A4A)
- NES (nestin)
- NRP1 (neuropilin 1)
- NT5E (5'-nucleotidase ecto)
- PHLDA1 (pleckstrin homology like domain family A member 1)
- PHLDA2 (pleckstrin homology like domain family A member 2)
- PLAT (plasminogen activator, tissue type)
- PLAU (plasminogen activator, urokinase)
- PLAUR (plasminogen activator, urokinase receptor)
- PLK1 (polo like kinase 1)
- PLS1 (plastin 1)
- PNMA8A (PNMA family member 8A)
- PNP (purine nucleoside phosphorylase)
- PPIF (peptidylprolyl isomerase F)
- PRKAR2B (protein kinase cAMP-dependent type II regulatory subunit beta)
- PRSS3 (serine protease 3)
- SERPINA1 (serpin family A member 1)
- SFTPA2 (surfactant protein A2)
- SFTPB (surfactant protein B)
- SLC20A1 (solute carrier family 20 member 1)
- SOX9 (SRY-box transcription factor 9)
- SPRY4 (sprouty RTK signaling antagonist 4)
- STC1 (stanniocalcin 1)
- STX1A (syntaxin 1A)
- TGFBR2 (transforming growth factor beta receptor 2)
- TLR4 (toll like receptor 4)
- VSIG4 (V-set and immunoglobulin domain containing 4)

Decreased expression (70):
ZIC1 RORA HERC5 GPNMB TPD52L1 ALDH3A1 MSMB KRT23 TPM1 VTCN1 AMACR CRABP2 ABHD4 GAS1 MN1 CYP1B1 TNNC1 PCP4 VAV3 STK26 CSRP2 SPP1 IRF9 CELF2 TRIM16
APOD PSMB9 GMPR NMU SPON2 ATP1B1 ISG15 SLC7A11 CTH CNN1 DDIT4 NEFH ARID5B IFI6 NUPR1 IKZF1 HLA-B ADI1 HMOX1 SCGB2A2 FBLN1 TNFSF10 PLPP1 PSMB8 PDLIM5
RHOB TAGLN ADAM12 ACTA1 TMEM47 CD58 SCD MYO1D PENK IFI27 SLC2A10 TNNT1 KRT13 BAMBI LMOD1 CLU IL32 HSPB8 ADRB2 ASNS
